PRKAG2
Homo sapiens, Harmonizome dataset LINCS L1000 CMAP CRISPR Knockout Consensus Signatures

protein kinase, AMP-activated, gamma 2 non-catalytic subunit. AMP-activated protein kinase (AMPK) is a heterotrimeric protein composed of a catalytic alpha subunit, a noncatalytic beta subunit, and a noncatalytic regulatory gamma subunit. Various forms of each of these subunits exist, encoded by different genes. AMPK is an important energy-sensing enzyme that monitors cellular energy status and functions by inactivating key enzymes involved in regulating de novo biosynthesis of fatty acid and cholesterol. This gene is a member of the AMPK gamma subunit family. Mutations in this gene have been associated with Wolff-Parkinson-White syndrome, familial hypertrophic cardiomyopathy, and glycogen storage disease of the heart. Alternate transcriptional splice variants, encoding different isoforms, have been characterized. [provided by RefSeq, Jan 2015] (NCBI Entrez Gene Database, 51422)

Link: https://ncbi.nlm.nih.gov/gene/51422
Set type: gene perturbation
Association: gene-gene associations by differential expression of gene A following perturbation of gene B
Measurement: gene expression by L1000 assay

Increased expression (249):
NFATC3, SLPI, FABP4, S100A9, S100A8, CXCL8, S100A7, SPRR2B, LY6D, FGG, HSPB8, GOLGA8A, GNAS, MTUS1, OXA1L, KRT17, SPRR1B, TCN1, KRT14, PI3, CEACAM6, SERPINB4, SERPINB5, CCN2, MSX1,
SPRR3, MAP7, FGB, ELANE, SPRR1A, TENT5A, AQP3, PPL, AKR1B10, TRIM29, IFI27, PODXL, CTSG, EGR1, TMEM45A, CLEC2B, TCF4, S100P, SPINK1, S100A2, FGA, SLC6A14, ABLIM1, GUSBP3, IRS2,
HACD3, HSPA1A, ALOX5AP, MUC5B, RGCC, NEAT1, IFI44L, SPINK5, ITGA6, CD55, ACSL1, DOCK9, AKAP8, MAGEA3, SERPINB3, DSG3, ECM1, TM4SF1, KRT6A, DKK1, CRCT1, AKR1C2, IL1RN, HEATR1, PNN,
CFD, C4BPA, LIMCH1, PRDX2, CRYAB, MAP4K4, MAFB, PPFIA1, MAGEA1, PKD1P1, CRK, ABLIM3, NNMT, CREB3L2, MCM2, MID1IP1, KRT16, FABP5, KRT6B, DHRS2, SETD5, HMOX1, IGF2BP3, CTTN, CLCA2,
ADAM10, CASP2, CHPT1, FOXO1, S100A11, ARHGEF6, RRAGD, TNNC1, NPIPA1, RASA4, DSC2, MET, DYNLL1, CCNA2, ZKSCAN1, NFKBIA, RHCG, CHAC1, ANXA3, SCGB2A2, TMPRSS11E, SLC2A10, PMP22, NKTR, FN1,
LCP1, C1S, CNOT4, TNFAIP2, PCSK5, NOTCH2NLA, RFTN1, MYO1B, EIF2S3, MARCO, CALML3, KIF14, AKAP12, GPATCH8, TUBA4A, FSTL1, SFTPB, RBM26, LAMA2, KLK13, PERP, TPD52, ANKRD10, CD70, MGLL,
CD163, TCIM, EGFL6, HK2, LRIG1, MCL1, SCEL, TACSTD2, PILRB, AK1, ANO1, TPD52L1, ACACB, SLCO4A1, HOXC6, TGM2, TSC22D2, CEACAM5, RBMS1, KRT5, BMP2, ZNF750, HSPA9, CH25H, IL6,
MLLT11, AKR1C1, ALDH3B2, CUX1, S100A10, PMAIP1, FGL1, GASK1B, EFNA1, CRISP3, PRRC2C, KMT2A, MT1X, STC1, NPC1, PDZD2, MMP2, LTF, COL15A1, IVL, YBX3, OAS1, CXCL5, LEF1, DPP8,
S100A12, PRPF3, TFAP2C, PNISR, CHD9, TACC2, NDUFB4, MGP, LYPD3, IL32, APOD, LAMA4, CHI3L1, MYC, PRDX1, C1orf56, PCMTD2, RFX5, MACF1, CALML5, CLIP1, ZEB1, PRTN3, RSRC2, ABCG1,
ASAP1, DNAJA3, TPP1, ASXL2, SFTPD, SERPINA3, POLR2D, CDK5RAP3, DSG1, ENAH, CYP4B1, HOPX, ANXA5, DLD, IL17RA, NTRK2, LYST, GSTK1, FBLN5, SERPINA1, GOLGA8H, HSPA6, GSTP1, SAMD9

Decreased expression (250):
SSBP2, OLFM4, CDH1, CYP1B1, NEFH, ANPEP, THBS1, CHN2, DLK1, SLC3A1, PLEKHF2, TIMM22, ZSCAN18, SLC5A6, PCP4, ACAT2, SPINT2, PCK1, CDCA4, PAK1IP1, TMEM158, MDK, SNAP25, GMPR, ARMCX1,
PRKAR2B, FABP1, PTK2, TMEM14B, ISYNA1, CLCA1, REG1B, SELENBP1, EPCAM, CXCL9, TXNDC9, PLGRKT, ABCC4, GPR183, REG3A, TSPYL5, APOBEC3G, PPP3CB, PRPF4, DEFA5, KRT19, FST, HTRA1, ADAMDEC1, PITPNC1,
PPBP, SELENOW, H1-2, RAB33A, CAPG, HMGN4, SPART, PLAAT4, ACP3, SAMSN1, LSM2, CEP15, REG1A, LYPLA1, CD86, WT1, LGALS13, BEX4, DEFA6, MMP9, ALAS2, CRYM, RTN1, HBZ, ZNF329,
TUBB2A, CHST2, ALDH7A1, TEX30, ENC1, COPS4, ARG2, CASP1, FECH, RNF5, MAL, CCL5, CDKN2C, TCF21, SIRT5, CDC20, CD9, RGS10, CYBRD1, DCXR, SLAMF7, TIPRL, PBLD, CD8A, KRT20,
TMOD1, LGR5, CCNB2, STEAP1, GSTO1, ITM2C, TOX, NPR3, SLC26A3, XCL1, SNCA, NRIP3, EIF4E, KLF1, AKR7A2, DMXL1, GUCY1B1, CCK, DPEP1, ZNF331, NELL1, RRAGA, ZBTB18, CD7, MYBL1,
TCEAL2, ARMCX2, ST18, OAT, LGALS2, BCAT2, PHLDA2, PLD3, ADRA2A, IGFBP2, BCL2A1, RAP2A, COMMD8, CXCL13, NT5E, AOC1, MED7, HCRT, TSPAN4, CTBP2, PCCA, SAR1B, TMEM38B, GCAT, PF4,
AMD1, VEGFA, GRB7, CHKB, SETMAR, CCDC85B, SERPINF1, PNMA8A, AP2S1, TCEAL1, PRUNE2, PHACTR1, SLC14A1, RANBP1, MYO1D, UBE2C, CLIC1, ZNF239, EFNB2, GYPA, HMGB2, SEC23A, VCAM1, CRYL1, CD2,
ZFAND1, PCSK1N, UGT2B17, CUX2, IGFBP5, IGFBP1, P4HA1, PAGE4, PECR, CDH3, LGALS1, TDP2, RLN2, PTPRD, CLDN3, SERPINI1, IDH2, EAF2, RNPS1, DEK, MLF1, FTH1, AHR, THAP12, AMIGO2,
ERCC1, JAG2, ZG16, SGMS1, LYRM4, MS4A12, CD300A, SLC25A16, MYNN, AHSP, AGPAT1, VRK3, SLC4A4, PGAP3, SEMA4C, PTGDS, SALL2, SIVA1, DDOST, AGRN, TMEM35A, RPIA, MOB3B, GZMK, TCEAL4,
GCA, GUK1, ELOVL6, PTK2B, AKR7A3, SOCS5, DLEU1, CR2, PLCL1, SYNDIG1, HMGCR, CCR7, ITGB3BP, PLA2G12A, ZNF226, NELL2, G6PC1, PIP5K1B, SORL1, NUCKS1, DEPP1, CCNB1, IFT74, CLEC10A, NXT1
